Gene set: Procainamide (hydrochloride)_NCI-H2347
Species: Homo sapiens
Database: Harmonizome dataset Tahoe Therapeutics Tahoe 100M Perturbation Atlas
Description: Procainamide (hydrochloride) perturbation in NCI-H2347 cell line (Tahoe Therapeutics)
Set type: drug perturbation
Association: gene-drug perturbation associations by differential expression of gene following drug perturbation
Measurement: gene expression by RNA-seq

Increased expression (100):
- HSP90AA1 (heat shock protein 90 alpha family class A member 1)
- MSN (moesin)
- HSP90AB1 (heat shock protein 90 alpha family class B member 1)
- TOP2A (DNA topoisomerase II alpha)
- PABPC1 (poly(A) binding protein cytoplasmic 1)
- RPS12 (ribosomal protein S12)
- FXR1 (FMR1 autosomal homolog 1)
- RPS2 (ribosomal protein S2)
- RPS6 (ribosomal protein S6)
- CALM2 (calmodulin 2)
- NAMPT (nicotinamide phosphoribosyltransferase)
- ZFP36L1 (ZFP36 like 1 zinc finger CCCH-type)
- NPM1 (nucleophosmin 1)
- HMGA1 (high mobility group AT-hook 1)
- BHLHE40 (basic helix-loop-helix family member e40)
- HSPD1 (heat shock protein family D (Hsp60) member 1)
- FOSL1 (FOS like 1, AP-1 transcription factor subunit)
- HNRNPA1 (heterogeneous nuclear ribonucleoprotein A1)
- CENPF (centromere protein F)
- CCNL1 (cyclin L1)
- RPL21 (ribosomal protein L21)
- DSPP (dentin sialophosphoprotein)
- SMC4 (structural maintenance of chromosomes 4)
- CCT5 (chaperonin containing TCP1 subunit 5)
- CTNNB1 (catenin beta 1)
- ZNF292 (zinc finger protein 292)
- MSMO1 (methylsterol monooxygenase 1)
- RNF145 (ring finger protein 145)
- RYBP (RING1 and YY1 binding protein)
- VEGFA (vascular endothelial growth factor A)
- NFKBIA (NFKB inhibitor alpha)
- MKI67 (marker of proliferation Ki-67)
- H1-4 (H1.4 linker histone, cluster member)
- NUCKS1 (nuclear casein kinase and cyclin dependent kinase substrate 1)
- LDHB (lactate dehydrogenase B)
- RPL5 (ribosomal protein L5)
- CYP51A1 (cytochrome P450 family 51 subfamily A member 1)
- TRA2B (transformer 2 beta homolog)
- CCNB1 (cyclin B1)
- PNN (pinin, desmosome associated protein)
- MIS18BP1 (MIS18 binding protein 1)
- ANXA5 (annexin A5)
- SLC20A1 (solute carrier family 20 member 1)
- DHX15 (DEAH-box helicase 15)
- TMA7 (translation machinery associated 7 homolog)
- BCLAF1 (BCL2 associated transcription factor 1)
- RACK1 (receptor for activated C kinase 1)
- RPL17-C18orf32 (RPL17-C18orf32 readthrough)
- RPLP0 (ribosomal protein lateral stalk subunit P0)
- PPP1R15A (protein phosphatase 1 regulatory subunit 15A)
- USP3 (ubiquitin specific peptidase 3)
- NUP58 (nucleoporin 58)
- MIER1 (MIER1 transcriptional regulator)
- UBA6 (ubiquitin like modifier activating enzyme 6)
- BIRC3 (baculoviral IAP repeat containing 3)
- SSBP2 (single stranded DNA binding protein 2)
- EIF5 (eukaryotic translation initiation factor 5)
- HSPH1 (heat shock protein family H (Hsp110) member 1)
- DSTN (destrin, actin depolymerizing factor)
- RPS7 (ribosomal protein S7)
- CD83 (CD83 molecule)
- PRKDC (protein kinase, DNA-activated, catalytic subunit)
- UGCG (UDP-glucose ceramide glucosyltransferase)
- DUSP5 (dual specificity phosphatase 5)
- CDK1 (cyclin dependent kinase 1)
- IRF1 (interferon regulatory factor 1)
- YWHAQ (tyrosine 3-monooxygenase/tryptophan 5-monooxygenase activation protein theta)
- FHIT (fragile histidine triad diadenosine triphosphatase)
- HMGCS1 (3-hydroxy-3-methylglutaryl-CoA synthase 1)
- AREG (amphiregulin)
- HP1BP3 (heterochromatin protein 1 binding protein 3)
- TPX2 (TPX2 microtubule nucleation factor)
- SET (SET nuclear proto-oncogene)
- CCT6A (chaperonin containing TCP1 subunit 6A)
- NRDC (nardilysin convertase)
- HSPA8 (heat shock protein family A (Hsp70) member 8)
- AKAP12 (A-kinase anchoring protein 12)
- RBM3 (RNA binding motif protein 3)
- KHDRBS3 (KH RNA binding domain containing, signal transduction associated 3)
- SSRP1 (structure specific recognition protein 1)
- CAV2 (caveolin 2)
- ANP32B (acidic nuclear phosphoprotein 32 family member B)
- BTG1 (BTG anti-proliferation factor 1)
- GLO1 (glyoxalase I)
- NACA (nascent polypeptide associated complex subunit alpha)
- CD46 (CD46 molecule)
- PSMA7 (proteasome 20S subunit alpha 7)
- GADD45B (growth arrest and DNA damage inducible beta)
- PABPN1 (poly(A) binding protein nuclear 1)
- DHX9 (DExH-box helicase 9)
- PDIA6 (protein disulfide isomerase family A member 6)
- YWHAE (tyrosine 3-monooxygenase/tryptophan 5-monooxygenase activation protein epsilon)
- GOLM2 (golgi membrane protein 2)
- SUPT16H (SPT16 homolog, facilitates chromatin remodeling subunit)
- FTH1 (ferritin heavy chain 1)
- CD24 (CD24 molecule)
- PA2G4 (proliferation-associated 2G4)
- HNRNPM (heterogeneous nuclear ribonucleoprotein M)
- RPS23 (ribosomal protein S23)
- ZC3H3 (zinc finger CCCH-type containing 3)

Decreased expression (100):
- HSPA5 (heat shock protein family A (Hsp70) member 5)
- UBC (ubiquitin C)
- TMSB10 (thymosin beta 10)
- LIMCH1 (LIM and calponin homology domains 1)
- LMO7 (LIM domain 7)
- PTMA (prothymosin alpha)
- SAMD4A (sterile alpha motif domain containing 4A)
- LPP (LIM domain containing preferred translocation partner in lipoma)
- ITGA2 (integrin subunit alpha 2)
- ACTG1 (actin gamma 1)
- TMSB4X (thymosin beta 4 X-linked)
- FN1 (fibronectin 1)
- ASPH (aspartate beta-hydroxylase)
- EXT1 (exostosin glycosyltransferase 1)
- MYO6 (myosin VI)
- TRIO (trio Rho guanine nucleotide exchange factor)
- ERBIN (erbb2 interacting protein)
- NPEPPS (aminopeptidase puromycin sensitive)
- GRB10 (growth factor receptor bound protein 10)
- HSP90B1 (heat shock protein 90 beta family member 1)
- YWHAZ (tyrosine 3-monooxygenase/tryptophan 5-monooxygenase activation protein zeta)
- EFNA5 (ephrin A5)
- GAPDH (glyceraldehyde-3-phosphate dehydrogenase)
- FBXO32 (F-box protein 32)
- LAMC2 (laminin subunit gamma 2)
- ITCH (itchy E3 ubiquitin protein ligase)
- S100A6 (S100 calcium binding protein A6)
- DSCAM (DS cell adhesion molecule)
- CD2AP (CD2 associated protein)
- CTNND1 (catenin delta 1)
- STRN3 (striatin 3)
- PDLIM5 (PDZ and LIM domain 5)
- ZSWIM6 (zinc finger SWIM-type containing 6)
- MBOAT2 (membrane bound glycerophospholipid O-acyltransferase 2)
- FNDC3B (fibronectin type III domain containing 3B)
- COPA (coat protein complex I subunit alpha)
- SH3KBP1 (SH3 domain containing kinase binding protein 1)
- TM4SF1 (transmembrane 4 L six family member 1)
- HLA-A (major histocompatibility complex, class I, A)
- SMURF1 (SMAD specific E3 ubiquitin protein ligase 1)
- PGK1 (phosphoglycerate kinase 1)
- ANXA2 (annexin A2)
- PARP14 (poly(ADP-ribose) polymerase family member 14)
- RALGPS2 (Ral GEF with PH domain and SH3 binding motif 2)
- SMURF2 (SMAD specific E3 ubiquitin protein ligase 2)
- AP3B1 (adaptor related protein complex 3 subunit beta 1)
- UBE2H (ubiquitin conjugating enzyme E2 H)
- AHNAK (AHNAK nucleoprotein)
- ZFAND3 (zinc finger AN1-type containing 3)
- KDM3A (lysine demethylase 3A)
- ARID4B (AT-rich interaction domain 4B)
- FLNB (filamin B)
- CALU (calumenin)
- LAMB3 (laminin subunit beta 3)
- LOC112694756 (uncharaterized LOC112694756)
- HLA-B (major histocompatibility complex, class I, B)
- TPM4 (tropomyosin 4)
- ATP1B1 (ATPase Na+/K+ transporting subunit beta 1)
- GNAS (GNAS complex locus)
- VCL (vinculin)
- PARD3 (par-3 family cell polarity regulator)
- MARCHF6 (membrane associated ring-CH-type finger 6)
- ARHGAP29 (Rho GTPase activating protein 29)
- WSB1 (WD repeat and SOCS box containing 1)
- BASP1 (brain abundant membrane attached signal protein 1)
- GFPT1 (glutamine--fructose-6-phosphate transaminase 1)
- HNRNPH1 (heterogeneous nuclear ribonucleoprotein H1)
- JMJD1C (jumonji domain containing 1C)
- NF1 (neurofibromin 1)
- ARHGAP5 (Rho GTPase activating protein 5)
- APLP2 (amyloid beta precursor like protein 2)
- MICAL3 (microtubule associated monooxygenase, calponin and LIM domain containing 3)
- RASAL2 (RAS protein activator like 2)
- MYH9 (myosin heavy chain 9)
- RAB1A (RAB1A, member RAS oncogene family)
- SEC31A (SEC31 homolog A, COPII component)
- KDM5B (lysine demethylase 5B)
- PJA2 (praja ring finger ubiquitin ligase 2)
- HDLBP (high density lipoprotein binding protein)
- PLEC (plectin)
- KMT2C (lysine methyltransferase 2C)
- ABL2 (ABL proto-oncogene 2, non-receptor tyrosine kinase)
- MAML2 (mastermind like transcriptional coactivator 2)
- MACF1 (microtubule actin crosslinking factor 1)
- ALCAM (activated leukocyte cell adhesion molecule)
- SOX4 (SRY-box transcription factor 4)
- SEC23A (SEC23 homolog A, COPII component)
- AFF1 (ALF transcription elongation factor 1)
- S100A10 (S100 calcium binding protein A10)
- TOP1 (DNA topoisomerase I)
- GOLGA4 (golgin A4)
- MCU (mitochondrial calcium uniporter)
- FUT8 (fucosyltransferase 8)
- DLG1 (discs large MAGUK scaffold protein 1)
- CALR (calreticulin)
- IQGAP1 (IQ motif containing GTPase activating protein 1)
- LDHA (lactate dehydrogenase A)
- IGF2BP2 (insulin like growth factor 2 mRNA binding protein 2)
- SCD (stearoyl-CoA desaturase)
- CCND1 (cyclin D1)
